# MCF7 AMISULPRIDE 10UM 24H

Organism: Homo sapiens
Source: Enrichr library Sciplex Drug Perturbation Signatures 2025
Set type: genes differentially expressed after treatment with a drug or compound
Resource: https://jaspar.elixir.no/

Up-regulated or higher (500):
AAGAB, ABCC1, ABHD2, ACOX1, ACTN1, ADAR, ADIPOR2, ADNP, AFG2A, AGAP1, AHNAK, AKAP9, ALCAM, AMBRA1, AMZ1, ANAPC5, ANK3, ANKRD12, ANO6, APBB2, ARB2A, ARCN1, ARFGEF3, ARHGAP26, ARHGAP35,
ARL15, ARL3, ASTN2, ATF5, ATG7, ATP2B1, ATRX, ATXN10, ATXN7, ATXN7L3B, BACE1, BAZ1A, BAZ1B, BCL2, BCL9L, BICD1, BICRAL, BMP7, BPTF, BRD10, BRD2, BRI3BP, BRWD1, BSPRY, BTBD9,
CA12, CADM1, CALR, CAMK1D, CAPNS1, CASP8AP2, CASZ1, CBFB, CBX5, CCSER1, CDC42BPB, CDH18, CDK13, CELSR1, CELSR2, CEP152, CEP350, CFAP97D1, CHD9, CLASP2, CLSTN2, CMYA5, CNOT6, COL18A1, COL4A5,
CORO1B, CREB1, CREBBP, CRK, CSDE1, CTDSPL2, CTNND2, CUL1, CUTA, CXXC5, CYB561, CYBA, CYP20A1, DAD1, DAND5, DCAF5, DCAF7, DCTN2, DDX39B, DDX46, DFFA, DGKH, DHCR7, DHTKD1, DHX36,
DIDO1, DIP2C, DLG1, DNA2, DNAJC1, DNAJC22, DNAJC5, DNAJC9, DOCK1, DSCAM, DSG2, DSPP, DTD1, DYM, DYNC1H1, ECE1, EEF2, EHMT1, EIF2AK2, EIF3A, EIF4EBP2, EIF4G1, EIF5, ELOF1, ELP2,
EMCN, EMSY, EPCAM, EPHA4, EPHA7, EPS8, ERBB3, ERBB4, ERCC6L2, FAF2, FAM168B, FAM204A, FAR1, FGD4, FKTN, FOXO3, FPGS, FRYL, FTH1, FTSJ3, FUS, GABPB2, GALNT6, GAPDH, GAPVD1,
GATAD2B, GBE1, GEN1, GIPC1, GLG1, GNAS, GNPTAB, GOLGB1, GORASP2, GPATCH2, GPC6, GPHN, GREB1, GSE1, GTF2F2, GTF2IRD1, HDGF, HDLBP, HEATR6, HECTD1, HELLS, HELZ, HERC1, HERC4, HMGN1,
HNRNPU, HNRNPUL1, HOMER2, HP1BP3, HSP90AA1, HSP90AB1, HSP90B1, HSPA5, HTATSF1, HYOU1, IFI27, IFI6, IGF2R, IGFBP4, IGSF1, INPP4B, INSR, IPO9, IQCE, ITFG1, IVD, JAK1, KAT6A, KAT6B, KCNK1,
KDELR1, KDM2A, KHDRBS1, KIF2A, KIFBP, KLHDC10, KLHL36, KMT2A, KMT2C, KPNA4, KPNA6, KPNB1, KRT18, KTN1, KYNU, LARP1, LARP4B, LCOR, LEO1, LGALS3BP, LIMS1, LMBR1, LMNB2, LMTK2, LPP,
LRPPRC, LRRC58, LYPLAL1, MALRD1, MAP3K20, MAP4K5, MAPK9, MARK3, MARVELD3, MDM4, MECOM, MED12L, MED13, MED13L, MEIS2, METTL9, MGAT5, MICU2, MKNK2, MLLT10, MPRIP, MRPL13, MRPS18B, MSI2, MTCH2,
MTREX, MTSS1, MYDGF, MYH14, MYO16, MYO1B, MYO1D, MYO9A, N4BP3, NAA25, NBAS, NBPF14, NCALD, NCOA1, NCOA4, NEBL, NECAB1, NEDD8, NEO1, NF1, NFATC2, NFIB, NGLY1, NLN, NOTCH3,
NPM1, NRAS, NSD1, NSMCE2, NUP160, NUP205, NUP210, OAS3, OAZ1, OGA, OSBPL9, OSGIN2, PABPC1, PAICS, PCNX2, PCSK6, PDZRN3, PEBP1, PFKP, PGR, PHF3, PITPNA, PKN2, PLSCR1, PML,
PMP22, PNPT1, POGZ, POLA2, POTEF, POU2F1, PPIA, PPP1R12A, PPP1R13B, PPP1R15B, PPP2R3A, PPP6R3, PREX1, PRICKLE2, PRKAR1B, PRKCE, PRPF38B, PRPF40A, PRR14L, PRRC2C, PSMA3, PSMD12, PSMD4, PTBP3, PTK2,
PTMA, PTPRS, PTTG1IP, RAB3D, RAB3GAP1, RAB3GAP2, RAD23B, RAD51C, RALGPS2, RANBP17, RAP1A, RAPGEF1, RBBP4, RBM15, RBM25, RBM33, RERE, RERG, REV3L, RFX1, RGS17, RGS22, RHOBTB3, RHOT1, RIGI,
RNASE12, RNF114, RNF115, RNF24, RPL12, RPL13A, RPL19, RPL23A, RPL37A, RPL5, RPS2, RPS6, RPS7, RPS8, RSRC1, SAMD8, SARS2, SATB2, SCAF8, SCAMP2, SCAP, SCAPER, SDF4, SDHA, SDK1,
SERBP1, SESTD1, SET, SETD3, SETD5, SFPQ, SFTPA2, SGPL1, SIL1, SLC12A2, SLC16A6, SLC35E3, SLC38A1, SLC39A11, SLC39A6, SLC44A1, SLC4A7, SLC6A4, SLC7A2, SLF2, SMAD3, SMARCC2, SNRPD3, SOS1, SPATS2L,
SPECC1, SPG7, SPIDR, SPIRE1, SRGAP1, SRRM2, SSR1, STAG2, STARD7, STAT1, STAU1, STC2, STK38, STT3B, STXBP3, SULF2, SUPT5H, SURF4, SYNE2, TAB2, TAF3, TANC2, TANK, TBCA, TBX2,
TENM3, TENT4A, TFF1, TGOLN2, THADA, THBS1, THOC2, THSD4, TIMP2, TJP1, TLK2, TMC4, TMEM123, TMEM131, TMEM150C, TMEM181, TMEM64, TMF1, TMOD3, TMSB10, TNRC6A, TOM1L1, TOP6BL, TPD52, TPT1,
TRIM33, TRIP12, TSLIG1, TSTD1, TTC3, TUG1, UBA6, UBE2D2, UBE2Z, UBE3C, UBL3, UBQLN1, UBR5, UBTF, UBXN2A, USP1, USP13, UTP20, VAV2, VPS13A, VPS13B, VPS45, WAC, WAPL, WDR26,
WDR70, WIPI1, WWC2, WWP1, XPOT, XRN2, YLPM1, YME1L1, YY1, ZBTB1, ZC3HAV1, ZER1, ZFAND6, ZFP36L2, ZFR, ZHX3, ZKSCAN1, ZMYND8, ZNF217, ZNF518A, ZNF609, ZNF721, ZSCAN5A, ZSWIM5, ZZZ3

Down-regulated or lower (500):
ABHD12, ABL1, ACSL3, ACTN4, ADAM10, ADAMTS19, ADCY1, ADRM1, AFF4, AGR2, AK1, AKAP1, AKIRIN2, ANKRD17, ANKRD28, ANXA2, ANXA4, AOPEP, AP1G1, AP2S1, AREG, ARFGEF1, ARFGEF2, ARHGAP17, ARHGEF12,
ARPC4-TTLL3, ASH1L, ATOSA, ATP2A2, ATP8B1, ATP9A, ATXN1, ATXN7L1, AUP1, AUTS2, B4GALT1, BAG6, BARD1, BASP1, BAZ2A, BCAS3, BICDL1, BRAF, BRIP1, BSG, BTBD7, BUB3, CA4, CA8, CAB39,
CADPS2, CAMK2G, CAPZB, CBX1, CCDC88C, CCNI, CD59, CD63, CD9, CDC27, CDC37, CDK17, CDKAL1, CDPF1, CEACAM5, CEMIP2, CERS6, CHD6, CKAP5, CLDN3, CLIC4, CLINT1, CLIP1, CMIP, CMSS1,
CNOT8, COBL, CORO1C, COX5B, COX6C, COX8A, CRADD, CSNK1A1, CSRP1, CSTPP1, CTNNBIP1, CTSD, CUL3, DAAM1, DCPH1, DDB2, DDX6, DENND4C, DENR, DHCR24, DIP2B, DLGAP3, DNAAF9, DNAJB6, DNM1,
DNMBP, DOP1A, EAPP, ECD, ECHS1, ECPAS, ECT2, EEF1A2, EEIG1, EIF3I, ELAPOR2, ELF3, EMP2, EPB41L5, EPHA6, ERC1, ERRFI1, ESCO1, ESYT1, ETF1, ETFA, EXT1, EZR, FAM13B, FAM174B,
FAM222B, FANCI, FARP2, FBXL17, FBXO16, FBXO33, FCHO2, FGF12, FGF13, FKBP3, FLOT1, FMN1, FNBP1L, FOXP1, FOXRED2, FXYD3, FZR1, GAN, GATA3, GCC2, GFRA1, GINS2, GLCCI1, GNAI3, GNAQ,
GNGT1, GOLM2, GPATCH8, GPR107, GPR137, GPRC5A, GRB2, GRTP1, H3-3B, HACD2, HEXA, HIF1A, HIPK3, HMGCR, HS3ST3A1, HSPB1, ICA1, ICMT, IDI1, IER2, IGF1R, IGFBP5, INO80, INSIG1, INTS2,
INVS, IPO11, IQCN, IRS1, ISG20, ITGB1, ITPKC, ITPRID2, JARID2, JMJD1C, JUP, KANSL3, KATNBL1, KDM3B, KDM5B, KIF14, KIF1B, KIF4A, KIF5B, KLF3, KPNA3, LAD1, LAPTM4A, LARGE1, LATS1,
LCORL, LDLR, LDLRAD3, LIMK2, LIN54, LITAF, LLGL2, LMAN2, LMNA, LOC112694756, LONRF2, LRP1B, LTAP1, LTBP1, LTBP3, LUC7L, LURAP1L, LYPD3, MACROD2, MAML3, MAP4K3, MAPK6, MAST2, MAST4, MASTL,
MBD5, MBTPS1, MCCC2, MDM2, MECP2, METTL2A, MGP, MIB1, MKLN1, MPP7, MROH1, MRPS21, MTCL2, MTMR3, MUC1, MUC5B, MXD1, MYADM, MYBL1, MYH9, MYL12A, MYL6, MYO15B, MYO1E, NALF1,
NBPF15, NCAM2, NCKAP5, NEDD9, NFAT5, NHSL1, NIPBL, NMD3, NOXA1, NPNT, NR4A1, NR4A3, NR6A1, NRCAM, NRDC, NRG3, NT5C2, NUCB2, NUDC, NUDCD1, NUMB, NUP43, P4HB, PACS1, PACS2,
PAK4, PARD3, PARD6B, PAWR, PBX1, PCBD2, PCDH7, PCDHB16, PCNX4, PDCD4, PDE8A, PDSS2, PEAK1, PER2, PHACTR4, PHB1, PHYKPL, PIEZO1, PIGL, PIK3R1, PIP5K1A, PITPNC1, PLCB1, PLEC, POLK,
PPIP5K2, PPM1D, PPM1L, PPP1CA, PPP2R5C, PPP2R5E, PPP3CA, PPP4R3A, PPP6R2, PRKCH, PRMT1, PRRC2B, PRUNE1, PSMB1, PSMB5, PSMD5, PSME2, PTGES3, PTP4A2, PTPN1, PTPN12, PTPRG, PTPRK, PUF60, PUM2,
QKI, QPCTL, RAB10, RAB11FIP1, RAB5A, RABGAP1, RAD18, RAD51B, RALGAPA2, RANGAP1, RAPH1, RASSF3, RASSF8, RAVER1, RBM10, RBM14-RBM4, RBM39, RC3H1, RCC1, RHEB, RHPN2, RILPL1, RMND1, RNASEH2A, RNASEK,
RPL15, RPL23, RPL27A, RPL7A, RPL8, RPLP1, RPRD1A, RPS14, RPS15, RPS19, RPS21, RPS3, RPS6KB1, RPTOR, RRP1B, RTN4RL1, RUNX1, S100A10, SACK1B, SAMD4A, SART3, SCAMP3, SCD, SCUBE2, SDCCAG8,
SEPTIN6, SEPTIN9, SFXN2, SHANK2, SIAH2, SKA2, SLC19A1, SLC19A2, SLC1A5, SLC20A2, SLC25A25, SLC30A5, SLC38A2, SLC6A14, SLMAP, SMC4, SMCHD1, SMG5, SMYD3, SNRPB, SNX4, SP3, SPDEF, SPOPL, SPPL2A,
SPTSSB, SQLE, SQSTM1, SREBF2, SRGAP2, SSR4, ST3GAL1, ST7L, STAM2, STIL, STK24, STRBP, STX16, STX5, SUCLG2, SUPT16H, SVIL, SYNCRIP, SYT1, SYTL2, TAOK3, TASOR2, TATDN1, TBC1D30, TBC1D5,
TBL1XR1, TCF12, TEAD3, TECPR2, THOC7, THRB, TIMP3, TLE1, TMCC1, TMEM135, TMEM161B, TMEM178B, TMPO, TMPRSS4, TMTC2, TNKS, TNPO1, TNRC18, TNRC6B, TOB2, TP53, TPBG, TPD52L1, TPM1, TPM4,
TPRN, TPX2, TRERF1, TRIM28, TRIM37, TRIM44, TRRAP, TSC22D1, TUBA1A, TUBA1B, TUBB4B, TUBD1, TUBGCP2, TUFM, UBA52, UBC, UBE2E1, UBE4B, UGDH, USP11, USP32, USP8, USP9X, UST, UVRAG,
VAPB, VCP, VKORC1L1, VMP1, VPS26A, VPS72, WDR45, WDR59, WEE1, WSB1, XPO1, XPO4, XRN1, YWHAQ, YWHAZ, ZBTB4, ZDHHC20, ZFAND3, ZFHX3, ZFYVE1, ZMYM2, ZNF248, ZNF516, ZRANB3, ZSWIM6
